A_CA_04_2009_4dayMOI-10^4_None_GSE37569
Homo sapiens, Harmonizome dataset GEO Signatures of Differentially Expressed Genes for Viral Infections

Study: GSE37569
Link: http://www.ncbi.nlm.nih.gov/geo/query/acc.cgi?acc=GSE37569
Set type: virus perturbation
Association: gene-virus associations by differential expression of gene following viral infection
Measurement: gene expression by microarray

Increased expression (300):
TMEM273, NASP, NSRP1, BNIP1, NCAPG, SGO1, ARCN1, TK1, MTG1, RTRAF, VNN1, CNMD, QRFPR, ASF1B, POLE, CLTC, TRIM31, ASPM, NPVF, TRAM1, C5orf63, CHTF18, CLSPN, MRPL13, FAM114A1,
UBL4A, TUBA3E, AURKA, EDDM3B, CKAP5, DNAJC3, VSTM5, KIF18B, ORC3, TYMS, ITGA7, CTSD, ATP6V1G3, DLD, NCAPD2, SDR9C7, DENND2D, FANCI, NAA50, ALG8, TCEANC, XRCC2, ADAMTS2, CKS2, CRLS1,
LOC101929327, ADAM29, TUBE1, CENPW, ABI1, EXO1, TBCD, PGAM1, SNRPD1, PSMD12, SYCE2, PDCD5, RBP3, PPP1R1C, MAGOH, SNRPA1, MDP1, MTNR1A, EIF2B2, OLIG1, UHRF1, NCAPH, RAD54L, TIPIN, MCM3,
IL23A, IZUMO3, GMDS, CTLA4, MOCS2, CD302, PSMC5, LRRC19, UBE2T, CENPH, IGFL3, CDCA5, NME8, TRAT1, MSX2, OR8A1, IQCJ, UTP18, NUF2, ADGRD1, MYO5A, RNASE10, MRPL42, EXOSC9, NIF3L1,
AURKC, GLDN, NDUFA9, DTL, DIAPH3, ERCC6L, PYCR1, LMAN1, CCND1, SHCBP1, MRPS10, PPP1R17, NXPH2, MCM4, SNCB, SPOCK1, GZMK, TCF19, DIPK1A, AUNIP, CHRNA1, TUBB, FIGLA, SEC11A, E2F1,
MRTO4, FOXM1, UTP11, CCR1, BACC1, GABRG2, TRIM6, LSM5, DDX10, IFITM3, HBE1, LSG1, POLR1C, HMMR, POLR3K, C8A, RWDD4, RAB5IF, ST18, TRHR, PHF19, CWC27, SLC6A18, TPX2, TMEM176A,
ASCL4, PLB1, OR2A25, IRF9, MS4A2, CPAP, FKBP2, PPCS, CTSK, MEP1B, SPC24, MYBL1, MCM7, UCHL5, ADORA3, IFIT3, MCM8, CENPM, DCLK1, ARHGAP19, NSMCE1, FOXD2, SAXO5, RPA2, PROZ,
FKBP6, CCNC, SYCE1L, DCLRE1B, TAOK3, MRPL1, CLCA2, SPRED3, PIN1, ALDH1L2, TXNDC9, PASK, PPP2R3C, MYT1L, CDCA8, NUSAP1, S1PR2, LOC102288414, PSMC3IP, ZFAND2A, DEK, OR51I1, TREM2, PRIM1, LAMC2,
SLC26A4, NKAPD1, ANO4, OR10G3, CYP2R1, CDC5L, NAA10, MRO, CFI, OTP, CDC25C, CCDC63, LIPN, VIL1, MCPH1, TROAP, C1R, FIGNL1, NDUFAF6, IQGAP3, NUP62, OR2AG2, ZIC5, IL10, PNMA2,
CLEC4A, STK31, DYNLT2B, VAX2, CDCA3, ASH2L, TAC1, RAG1, TACR3, LDHA, XPO5, MNX1, LHX9, CHAF1A, CEP55, GART, SLC35B1, DLGAP5, ECT2, ADGRF2P, ATG5, POLE4, SDK1, FBXO24, TESMIN,
AP3M1, RANBP1, H2AZ1, HLA-A, TBC1D7, NFATC3, ATAD2, ERFE, GATM, POC1A, ARG1, SCARB2, ANLN, SPATA16, RTTN, CYP51A1, ZNF367, MCM10, HTR1A, XPNPEP1, CCN5, BRCA2, UNG, SCG2, PDE12,
UFSP2, UBE2V1, SIM1, TUBA1C, CD200R1, REEP2, DEPDC1B, UBE2F, TRIM59, FSAF1, HYOU1, TPM3, CNDP1, JPT2, TMEM207, SAE1, CENPF, KCNV1, DSG1, SCYL3, MRPL19, NTPCR, PRR22, KCNS1, TRIM16

Decreased expression (300):
CDC23 GPATCH8 ITSN1 DNAAF1 SLMAP GNPNAT1 ZNF426 LUC7L2 CHD9 ABCA9 PHF3 PEPD KCNF1 MRI1 CES5A RALYL CFAP126 MATCAP1 COP1 UTRN TAFA5 CFAP57 MBNL1 GABBR1 CALB2
MYO3B SCN3B PCDHGA1 DHX57 AGXT ANKRD27 IQCH PRKD3 ACP3 PPOX HMBOX1 TCF7L2 IFT46 ATP6V1B1 TULP4 TNRC6A TMEM215 PALM2AKAP2 HMX2 BTBD2 PRDM15 RNF146 ITIH6 GLCE C12orf71
CYB5D1 RPL27A DYNC1LI2 FHIP1B UBXN6 AOX1 ZNF519 ANAPC5 TRIM23 VPS28 LCORL STK36 PPP2R5A ZNF541 CFAP251 OR52L1 ABTB1 CCDC182 ADIPOR2 WDR38 AR TOM1L2 EML3 ZNF546 PICK1
ALDH3A1 MEGF8 PCDHGA9 MAST4 RPS16 NOBOX FUZ TRAF5 DNAI4 TGFBRAP1 ZSCAN18 PPTC7 NR3C1 IPO8 DRP2 TBC1D9B UST CRAMP1 TBKBP1 RPL11 SPPL3 UHMK1 ZNF579 ATG4C PHC3
NFE2L1 OR52B4 PIK3R3 SERAC1 LAMA5 MASP2 KLF5 PAQR5 CACNA1B APC LNX2 TYR ASCC1 GPRASP1 FBXO21 NYX TMEM141 NPY2R CSNK1G3 MDH1B ITPR1 POT1 CAVIN1 MAP2K6 TKT
C1QTNF7 FAM47E UBL5 ABCC6 PIRT AK7 USH2A HSBP1L1 RAB11B S100PBP TFAP2D COX8A GCK CRIP3 IFT81 PBXIP1 DCAF8 KISS1 ERC1 RAB23 RPS8 LRRC71 CDS2 ARHGAP36 UCN2
DEGS2 FLT1 ROBO4 MYCBPAP AVPR2 LRFN5 PGR SH3GL2 CABIN1 KCNJ5 LRRC55 NCOA1 TEKT4 MGAT5 CREB1 FRY SEMA6A DSTYK SH2B2 ASH1L TTC39A THSD7B AARD MAST2 ZNF687
ZNF398 TNPO3 ITGA11 PLVAP USP53 DAAM1 KCNQ4 KIF7 ZKSCAN2 CMC4 VPS13C PLEKHH1 USP54 CHCHD7 NTSR2 ZC3HAV1L NUDT12 AP1AR TMEM278 CHD3 PYGB TTLL6 STUB1 CDKN2A DHRS7
SCN5A CNN2 FNDC8 OGT SF3B5 PITX2 MAPK8IP3 HOXB8 BTBD8 RPL18A TYW3 B3GNT4 TEKTIP1 SIPA1L3 STAG1 OR8B4 ZMYND8 CBX3 CFAP157 FBN2 TBCEL ZKSCAN1 CADM4 PCM1 SPEF2
CLDN11 KLF1 ZDHHC8 TTL SPMIP6 ANKZF1 UNC5C MED16 GLYAT MIA3 TMCO2 DNAI1 RPRD2 TRPM3 SMARCD3 PCDH9 ZNF839 NAV1 DIAPH1 GARIN5A HHATL ANKRA2 NPTX1 CACNG5 SH3D19
DNAI7 TBCK USP9X DMXL2 RTF1 DDX3Y PCDH15 RDH5 TOMM6 SLC66A2 TTC34 ABCC2 SLC6A3 DRC8 VAX1 TDRD9 LEMD3 SNRNP70 MBLAC1 RSPH3 SIX5 EIF4A2 IGSF23 HIPK2 MLLT3
KCNB2 CDKN1B MYOT ARMC3 SETD7 DSG2 CALHM2 CFAP54 HUNK PTPN4 IZUMO4 PPCDC PAPOLB TRAPPC9 CBFA2T2 ZNF768 OR5W2 WFIKKN2 CA11 CPLANE2 FBF1 PHIP FBXO32 ME2 ESPN
